# BRD-K03651937_-666_A375_6.0_h_10.0_um

Organism: Homo sapiens
Source: Harmonizome dataset LINCS L1000 CMAP Signatures of Differentially Expressed Genes for Small Molecules
Set type: small molecule perturbation
Association: gene-small molecule associations by differential expression of gene following small molecule perturbation
Measurement: gene expression by L1000 assay

Increased expression (19):
- ABCC3 (ATP binding cassette subfamily C member 3)
- COLEC12 (collectin subfamily member 12)
- CXCL8 (C-X-C motif chemokine ligand 8)
- FKBP1B (FKBP prolyl isomerase 1B)
- GSN (gelsolin)
- HERPUD1 (homocysteine inducible ER protein with ubiquitin like domain 1)
- HSPA5 (heat shock protein family A (Hsp70) member 5)
- IGFBP3 (insulin like growth factor binding protein 3)
- KRT7 (keratin 7)
- NQO1 (NAD(P)H quinone dehydrogenase 1)
- PGD (phosphogluconate dehydrogenase)
- PPFIBP2 (PPFIB scaffold protein 2)
- RETREG1 (reticulophagy regulator 1)
- SEL1L3 (SEL1L family member 3)
- SRGN (serglycin)
- SYT11 (synaptotagmin 11)
- TFF3 (trefoil factor 3)
- TFPI (tissue factor pathway inhibitor)
- TRIM22 (tripartite motif containing 22)

Decreased expression (11):
- ADH1B (alcohol dehydrogenase 1B (class I), beta polypeptide)
- AQP3 (aquaporin 3 (Gill blood group))
- BTG3 (BTG anti-proliferation factor 3)
- CCND1 (cyclin D1)
- HLA-DQA1 (major histocompatibility complex, class II, DQ alpha 1)
- ODC1 (ornithine decarboxylase 1)
- PODXL (podocalyxin like)
- RHOQ (ras homolog family member Q)
- SIK1 (salt inducible kinase 1)
- STUB1 (STIP1 homology and U-box containing protein 1)
- TMEM158 (transmembrane protein 158)
